# CPC011 PC3 24H-geldanamycin-10.0

Organism: Homo sapiens
Source: Enrichr library LINCS L1000 Chem Pert
Set type: genes differentially expressed after treatment with a drug or compound
Resource: https://clue.io/

Up-regulated or higher (74):
FOXJ2, BRD3OS, ITGB1BP1, STIMATE, CASP1, BBLN, ATP2B2, ARHGAP19, DNTTIP2, ADD3, RPN1, MCM3, KAZALD1, GGCX, GOSR1, RFX1, DBR1, HSPB1, NREP, ADH5, TNPO2, MAP2K5, PTPN13, GRIK1, EID1,
CHD5, CLPX, RPA2, CENPC, CHML, ATP2A3, CYLD, C5, KLF9, JPT2, BSPRY, COPS8, LIMCH1, POU3F2, LHCGR, HSPH1, TCP10L3, CNOT8, CUL9, NAXD, DICER1, HAVCR1, HSP90B1, EML3, MELK,
ETV2, DVL1, TJAP1, ASPN, CAPN1, AAK1, IGHM, RBPMS, ANXA11, DTNA, INF2, CCR1, ZNF586, CDC14A, MARS1, ITPR1, CRTAP, ENTREP3, PHGDH, IL17RC, RITA1, PKLR, DST, SOX11

Down-regulated or lower (119):
- AAGAB (alpha and gamma adaptin binding protein)
- ABCC3 (ATP binding cassette subfamily C member 3)
- ACOX1 (acyl-CoA oxidase 1)
- ACRV1 (acrosomal vesicle protein 1)
- ACSBG1 (acyl-CoA synthetase bubblegum family member 1)
- ADAM20 (ADAM metallopeptidase domain 20)
- ADGRE3 (adhesion G protein-coupled receptor E3)
- ADRA1A (adrenoceptor alpha 1A)
- ADRB3 (adrenoceptor beta 3)
- AMD1 (adenosylmethionine decarboxylase 1)
- ANO10 (anoctamin 10)
- APOBEC3G (apolipoprotein B mRNA editing enzyme catalytic subunit 3G)
- APOC4 (apolipoprotein C4)
- ARF1 (ARF GTPase 1)
- ARHGAP32 (Rho GTPase activating protein 32)
- ARHGAP33 (Rho GTPase activating protein 33)
- ASB4 (ankyrin repeat and SOCS box containing 4)
- ASGR2 (asialoglycoprotein receptor 2)
- ASTN1 (astrotactin 1)
- ATF1 (activating transcription factor 1)
- ATP13A3 (ATPase 13A3)
- ATP2B1 (ATPase plasma membrane Ca2+ transporting 1)
- ATP6V1D (ATPase H+ transporting V1 subunit D)
- ATXN7L1 (ataxin 7 like 1)
- AXIN1 (axin 1)
- BAHCC1 (BAH domain and coiled-coil containing 1)
- BBS4 (Bardet-Biedl syndrome 4)
- BFAR (bifunctional apoptosis regulator)
- BLK (BLK proto-oncogene, Src family tyrosine kinase)
- BMP3 (bone morphogenetic protein 3)
- BNC2 (basonuclin zinc finger protein 2)
- BRCA2 (BRCA2 DNA repair associated)
- BTC (betacellulin)
- BTG2 (BTG anti-proliferation factor 2)
- CALD1 (caldesmon 1)
- CARD10 (caspase recruitment domain family member 10)
- CARMIL1 (capping protein regulator and myosin 1 linker 1)
- CASK (calcium/calmodulin dependent serine protein kinase)
- CCDC88A (coiled-coil and HOOK domain protein 88A)
- CD47 (CD47 molecule)
- CEP97 (centrosomal protein 97)
- CHN2 (chimerin 2)
- CLDN18 (claudin 18)
- CLDN7 (claudin 7)
- CLEC7A (C-type lectin domain containing 7A)
- CLIC4 (CLIC family member 4)
- CLN3 (CLN3 lysosomal/endosomal transmembrane protein, battenin)
- CNOT4 (CCR4-NOT transcription complex subunit 4)
- COLEC11 (collectin subfamily member 11)
- CPNE6 (copine 6)
- CYP51A1 (cytochrome P450 family 51 subfamily A member 1)
- DCAF8 (DDB1 and CUL4 associated factor 8)
- DLEC1 (DLEC1 cilia and flagella associated protein)
- DNAH6 (dynein axonemal heavy chain 6)
- DNASE1L1 (deoxyribonuclease 1 like 1)
- DPYD (dihydropyrimidine dehydrogenase)
- DUSP1 (dual specificity phosphatase 1)
- EBLN2 (endogenous Bornavirus like nucleoprotein 2)
- EGFL6 (EGF like domain multiple 6)
- EIF4EBP1 (eukaryotic translation initiation factor 4E binding protein 1)
- EIF5A (eukaryotic translation initiation factor 5A)
- EPB41L1 (erythrocyte membrane protein band 4.1 like 1)
- EPB41L2 (erythrocyte membrane protein band 4.1 like 2)
- ESS2 (ess-2 spliceosome associated protein)
- FGFR1 (fibroblast growth factor receptor 1)
- FST (follistatin)
- GABRG2 (gamma-aminobutyric acid type A receptor subunit gamma2)
- GRN (granulin precursor)
- GUCY1A2 (guanylate cyclase 1 soluble subunit alpha 2)
- GUCY1B1 (guanylate cyclase 1 soluble subunit beta 1)
- HBB (hemoglobin subunit beta)
- HDGFL3 (HDGF like 3)
- HEBP1 (heme binding protein 1)
- HLF (HLF transcription factor, PAR bZIP family member)
- HLTF (helicase like transcription factor)
- HNRNPH3 (heterogeneous nuclear ribonucleoprotein H3)
- IKBKE (inhibitor of nuclear factor kappa B kinase subunit epsilon)
- INHBA (inhibin subunit beta A)
- KAZN (kazrin, periplakin interacting protein)
- KIAA0753 (KIAA0753)
- KLC2 (kinesin light chain 2)
- LDHC (lactate dehydrogenase C)
- LHX2 (LIM homeobox 2)
- LRRC41 (leucine rich repeat containing 41)
- MISP (mitotic spindle positioning)
- NPRL2 (NPR2 like, GATOR1 complex subunit)
- NR1H2 (nuclear receptor subfamily 1 group H member 2)
- NRAS (NRAS proto-oncogene, GTPase)
- NRF1 (nuclear respiratory factor 1)
- NT5DC2 (5'-nucleotidase domain containing 2)
- NUBP2 (NUBP iron-sulfur cluster assembly factor 2, cytosolic)
- OR2W1 (olfactory receptor family 2 subfamily W member 1)
- OTUB1 (OTU deubiquitinase, ubiquitin aldehyde binding 1)
- PPP1R17 (protein phosphatase 1 regulatory subunit 17)
- PROS1 (protein S)
- PSMG1 (proteasome assembly chaperone 1)
- PTPRC (protein tyrosine phosphatase receptor type C)
- PTPRF (protein tyrosine phosphatase receptor type F)
- RAB27A (RAB27A, member RAS oncogene family)
- RFX5 (regulatory factor X5)
- RUVBL1 (RuvB like AAA ATPase 1)
- SACK1E (scaffolding CK1 anchoring protein E)
- SH3BP5 (SH3 domain binding protein 5)
- SPAG7 (sperm associated antigen 7)
- SZRD1 (SUZ RNA binding domain containing 1)
- TGFBR2 (transforming growth factor beta receptor 2)
- TNK2 (tyrosine kinase non receptor 2)
- TPD52L2 (TPD52 like 2)
- TRAM2 (translocation associated membrane protein 2)
- TRIB1 (tribbles pseudokinase 1)
- UBE3C (ubiquitin protein ligase E3C)
- ZNF451 (zinc finger protein 451)
- ZNF783 (zinc finger protein 783)
- ZNF821 (zinc finger protein 821)
- ZNF83 (zinc finger protein 83)
- ZNF862 (zinc finger protein 862)
- ZNF91 (zinc finger protein 91)
- ZNHIT2 (zinc finger HIT-type containing 2)
- ZNHIT6 (zinc finger HIT-type containing 6)
